Organism: Homo sapiens
Source: Enrichr library LINCS L1000 Chem Pert
Set type: genes differentially expressed after treatment with a drug or compound
Resource: https://clue.io/

Up-regulated or higher (9):
ABCA5, AGRN, BCL7A, CPSF6, CRYGA, CRYGB, CRYGC, CRYZ, H4C4

Down-regulated or lower (14):
ALDOA, ANK2, ATP6V0A4, CLEC1B, ESR1, KDM4A, NCKAP1, NHLRC2, NTRK2, PRKCI, TAPBPL, TAX1BP1, TM4SF1, XK

Gene set: CPC012 VCAP 24H-BRD-K14316227-10.0
